Organism: Homo sapiens
Source: Harmonizome dataset Tahoe Therapeutics Tahoe 100M Perturbation Atlas
Set type: drug perturbation
Association: gene-drug perturbation associations by differential expression of gene following drug perturbation
Measurement: gene expression by RNA-seq

Increased expression (100):
- ITGA2 (integrin subunit alpha 2)
- SAMD4A (sterile alpha motif domain containing 4A)
- EFNA5 (ephrin A5)
- TRIO (trio Rho guanine nucleotide exchange factor)
- LPP (LIM domain containing preferred translocation partner in lipoma)
- LIMCH1 (LIM and calponin homology domains 1)
- FNDC3B (fibronectin type III domain containing 3B)
- EXT1 (exostosin glycosyltransferase 1)
- GRB10 (growth factor receptor bound protein 10)
- NAV2 (neuron navigator 2)
- DCBLD2 (discoidin, CUB and LCCL domain containing 2)
- LMO7 (LIM domain 7)
- PTK2 (protein tyrosine kinase 2)
- ERBIN (erbb2 interacting protein)
- ZSWIM6 (zinc finger SWIM-type containing 6)
- MYH9 (myosin heavy chain 9)
- AHNAK (AHNAK nucleoprotein)
- SMAD3 (SMAD family member 3)
- LAMC2 (laminin subunit gamma 2)
- ERRFI1 (ERBB receptor feedback inhibitor 1)
- ELL2 (elongation factor for RNA polymerase II 2)
- GBE1 (1,4-alpha-glucan branching enzyme 1)
- INPP4B (inositol polyphosphate-4-phosphatase type II B)
- ATXN1 (ataxin 1)
- RUNX1 (RUNX family transcription factor 1)
- MACF1 (microtubule actin crosslinking factor 1)
- AKAP13 (A-kinase anchoring protein 13)
- MYO5B (myosin VB)
- ABCA1 (ATP binding cassette subfamily A member 1)
- PLOD2 (procollagen-lysine,2-oxoglutarate 5-dioxygenase 2)
- MYO6 (myosin VI)
- ASPH (aspartate beta-hydroxylase)
- SMURF1 (SMAD specific E3 ubiquitin protein ligase 1)
- FHIT (fragile histidine triad diadenosine triphosphatase)
- RALGPS2 (Ral GEF with PH domain and SH3 binding motif 2)
- DTNA (dystrobrevin alpha)
- PARP14 (poly(ADP-ribose) polymerase family member 14)
- OCLN (occludin)
- FBXO32 (F-box protein 32)
- NRIP1 (nuclear receptor interacting protein 1)
- RASAL2 (RAS protein activator like 2)
- MBOAT2 (membrane bound glycerophospholipid O-acyltransferase 2)
- MICAL3 (microtubule associated monooxygenase, calponin and LIM domain containing 3)
- RAD51B (RAD51 paralog B)
- TANC2 (tetratricopeptide repeat, ankyrin repeat and coiled-coil containing 2)
- ATP11A (ATPase phospholipid transporting 11A)
- MAML2 (mastermind like transcriptional coactivator 2)
- PLEC (plectin)
- EGFR (epidermal growth factor receptor)
- YWHAZ (tyrosine 3-monooxygenase/tryptophan 5-monooxygenase activation protein zeta)
- FLNB (filamin B)
- TNFRSF21 (TNF receptor superfamily member 21)
- DST (dystonin)
- VCL (vinculin)
- ETV6 (ETS variant transcription factor 6)
- FNIP1 (folliculin interacting protein 1)
- PRKCA (protein kinase C alpha)
- ABTB2 (ankyrin repeat and BTB domain containing 2)
- TEAD1 (TEA domain transcription factor 1)
- FHIP1A (FHF complex subunit HOOK interacting protein 1A)
- SH3RF1 (SH3 domain containing ring finger 1)
- ARHGAP5 (Rho GTPase activating protein 5)
- PATJ (PATJ crumbs cell polarity complex component)
- DUSP10 (dual specificity phosphatase 10)
- NR3C1 (nuclear receptor subfamily 3 group C member 1)
- ANO6 (anoctamin 6)
- ZBTB20 (zinc finger and BTB domain containing 20)
- DDX60L (DExD/H-box 60 like)
- PGBD5 (piggyBac transposable element derived 5)
- CASK (calcium/calmodulin dependent serine protein kinase)
- NR3C2 (nuclear receptor subfamily 3 group C member 2)
- ARHGAP20 (Rho GTPase activating protein 20)
- ARHGEF3 (Rho guanine nucleotide exchange factor 3)
- PPARD (peroxisome proliferator activated receptor delta)
- SVIL (supervillin)
- LRBA (LPS responsive beige-like anchor protein)
- MYO1E (myosin IE)
- CAB39 (calcium binding protein 39)
- PICALM (phosphatidylinositol binding clathrin assembly protein)
- ASAP1 (ArfGAP with SH3 domain, ankyrin repeat and PH domain 1)
- DYNC1H1 (dynein cytoplasmic 1 heavy chain 1)
- PDLIM5 (PDZ and LIM domain 5)
- PLEKHA5 (pleckstrin homology domain containing A5)
- SMYD3 (SET and MYND domain containing 3)
- DOCK5 (dedicator of cytokinesis 5)
- MACC1 (MET transcriptional regulator MACC1)
- GLS2 (glutaminase 2)
- MCTP2 (multiple C2 and transmembrane domain containing 2)
- SAMD12 (sterile alpha motif domain containing 12)
- RBM47 (RNA binding motif protein 47)
- PLSCR1 (phospholipid scramblase 1)
- SIPA1L1 (signal induced proliferation associated 1 like 1)
- NF1 (neurofibromin 1)
- RNF213 (ring finger protein 213)
- VGLL3 (vestigial like family member 3)
- HIVEP2 (HIVEP zinc finger 2)
- KLF7 (KLF transcription factor 7)
- BTBD9 (BTB domain containing 9)
- FER (FER tyrosine kinase)
- SBF2 (SET binding factor 2)

Decreased expression (100):
- FTL (ferritin light chain)
- HSP90B1 (heat shock protein 90 beta family member 1)
- PTMA (prothymosin alpha)
- HSPA5 (heat shock protein family A (Hsp70) member 5)
- HSP90AA1 (heat shock protein 90 alpha family class A member 1)
- PABPC1 (poly(A) binding protein cytoplasmic 1)
- GAPDH (glyceraldehyde-3-phosphate dehydrogenase)
- TMSB10 (thymosin beta 10)
- ACTG1 (actin gamma 1)
- S100A6 (S100 calcium binding protein A6)
- TPT1 (tumor protein, translationally-controlled 1)
- RPL35A (ribosomal protein L35a)
- HSP90AB1 (heat shock protein 90 alpha family class B member 1)
- EIF1 (eukaryotic translation initiation factor 1)
- RPS6 (ribosomal protein S6)
- RPS8 (ribosomal protein S8)
- RPLP1 (ribosomal protein lateral stalk subunit P1)
- MT2A (metallothionein 2A)
- HMGA1 (high mobility group AT-hook 1)
- POTEF (POTE ankyrin domain family member F)
- RPL23 (ribosomal protein L23)
- RPL34 (ribosomal protein L34)
- NUCKS1 (nuclear casein kinase and cyclin dependent kinase substrate 1)
- RPS19 (ribosomal protein S19)
- RPL8 (ribosomal protein L8)
- RPL9 (ribosomal protein L9)
- RPS3 (ribosomal protein S3)
- S100A10 (S100 calcium binding protein A10)
- RPS23 (ribosomal protein S23)
- SLC38A1 (solute carrier family 38 member 1)
- RPLP2 (ribosomal protein lateral stalk subunit P2)
- RPS29 (ribosomal protein S29)
- TOP2A (DNA topoisomerase II alpha)
- RPL37A (ribosomal protein L37a)
- FN1 (fibronectin 1)
- RPS13 (ribosomal protein S13)
- ISG15 (ISG15 ubiquitin like modifier)
- TMSB4X (thymosin beta 4 X-linked)
- VIM (vimentin)
- RACK1 (receptor for activated C kinase 1)
- RPL12 (ribosomal protein L12)
- RPS12 (ribosomal protein S12)
- CALR (calreticulin)
- RPLP0 (ribosomal protein lateral stalk subunit P0)
- RBM25 (RNA binding motif protein 25)
- RAD21 (RAD21 cohesin complex component)
- S100A9 (S100 calcium binding protein A9)
- NPM1 (nucleophosmin 1)
- CALM1 (calmodulin 1)
- RPL11 (ribosomal protein L11)
- IFITM3 (interferon induced transmembrane protein 3)
- G0S2 (G0/G1 switch 2)
- DSTN (destrin, actin depolymerizing factor)
- RPL32 (ribosomal protein L32)
- RPS14 (ribosomal protein S14)
- HMGB2 (high mobility group box 2)
- RPS27A (ribosomal protein S27a)
- RPL5 (ribosomal protein L5)
- RPS25 (ribosomal protein S25)
- CALM2 (calmodulin 2)
- RPS27 (ribosomal protein S27)
- RPL19 (ribosomal protein L19)
- UQCRB (ubiquinol-cytochrome c reductase binding protein)
- GNAS (GNAS complex locus)
- ERO1A (endoplasmic reticulum oxidoreductase 1 alpha)
- HNRNPH1 (heterogeneous nuclear ribonucleoprotein H1)
- RPL37 (ribosomal protein L37)
- NAP1L1 (nucleosome assembly protein 1 like 1)
- LMNA (lamin A/C)
- EPCAM (epithelial cell adhesion molecule)
- RPL31 (ribosomal protein L31)
- IFI27 (interferon alpha inducible protein 27)
- GOLGA4 (golgin A4)
- CSTB (cystatin B)
- YBX1 (Y-box binding protein 1)
- GARS1 (glycyl-tRNA synthetase 1)
- RPL7 (ribosomal protein L7)
- ATP1B1 (ATPase Na+/K+ transporting subunit beta 1)
- RPL15 (ribosomal protein L15)
- TPM4 (tropomyosin 4)
- RPL36 (ribosomal protein L36)
- FTH1 (ferritin heavy chain 1)
- PSMA7 (proteasome 20S subunit alpha 7)
- IFITM1 (interferon induced transmembrane protein 1)
- RPL30 (ribosomal protein L30)
- FAM162A (family with sequence similarity 162 member A)
- HLA-B (major histocompatibility complex, class I, B)
- H3-3B (H3.3 histone B)
- CANX (calnexin)
- EEF2 (eukaryotic translation elongation factor 2)
- RPL26 (ribosomal protein L26)
- B2M (beta-2-microglobulin)
- RPL36A (ribosomal protein L36a)
- COXFA4L3 (cytochrome c oxidase associated subunit FA4L3)
- CD63 (CD63 molecule)
- RPS10 (ribosomal protein S10)
- KTN1 (kinectin 1)
- RPS16 (ribosomal protein S16)
- TAX1BP1 (Tax1 binding protein 1)
- HLA-A (major histocompatibility complex, class I, A)

Gene list: Folic acid_NCI-H2347
Folic acid perturbation in NCI-H2347 cell line (Tahoe Therapeutics)
